# Expression In Striatum Of 7 Mon BACHD-deltaN17 HD Mice GSE64386

Organism: Homo sapiens
Source: Enrichr library HDSigDB Human 2021
Set type: gene signatures collected for Huntington's disease research
Resource: https://www.hdinhd.org/

Genes (1913):
ABCA13, ABCA7, ABCA8, ABCC10, ABCC12, ABCC8, ABCC9, ABCF1, ABHD14B, ABI2, ABI3BP, ABITRAM, ABLIM2, ACADM, ACAN, ACAT2, ACBD4, ACBD6, ACD, ACKR2, ACLY, ACOT1, ACOT2, ACOT7, ACSL5,
ACTA1, ACTL6B, ACTN2, ACTN4, ACTR10, ACVR1C, ACVR2B, ACVRL1, ACY1, ACY3, ADAM22, ADAM23, ADAM9, ADAMTS16, ADAP1, ADCK1, ADCY2, ADD3, ADGRB2, ADI1, ADK, ADNP, ADORA1, ADORA2A, ADORA2B,
ADPRH, ADRA2C, AEBP2, AFF4, AFG3L1P, AFMID, AGAP2, AGFG2, AGPAT3, AGTR1, AGTRAP, AHI1, AHSA1, AHSA2P, AIDA, AIP, AK8, AKAP1, AKAP9, AKR1A1, AKR1B10, AKR1B15, AKT3, ALG11, ALG2,
ALG3, ALK, ALKBH3, ALKBH7, ALPL, ALYREF, ANK3, ANKRD13B, ANKRD35, ANKS3, ANLN, ANO10, ANO2, ANP32E, ANTKMT, ANXA2, ANXA2P2, ANXA4, ANXA5, AP1S1, AP2A2, AP3B1, APOBEC1, APOC1, APOD,
AQP4, ARAF, AREL1, ARG2, ARHGAP20, ARHGAP25, ARHGAP27, ARHGAP32, ARHGAP6, ARHGEF2, ARID3B, ARID5B, ARL11, ARL2BP, ARL3, ARL5A, ARMC8, ARMC9, ARMCX1, ARMCX5, ARPC1B, ARPP21, ARRB1, ARRDC1, ARRDC4,
ARSB, ASB2, ASIC1, ASPG, ASPHD1, ASPHD2, ASS1, ATAD1, ATAT1, ATF2, ATF5, ATF6B, ATIC, ATL2, ATN1, ATP2B1, ATP2B2, ATP5F1A, ATP5F1D, ATP5MC1, ATP6AP1, ATP6AP2, ATP6V1C1, ATPAF2, ATXN1,
AUTS2, AVPI1, B2M, B4GAT1, BAALC, BAG4, BAG5, BAIAP2, BBC3, BCAN, BCAP31, BCAS1, BCKDHB, BCL11B, BCS1L, BDH2, BEX1, BEX2, BGLAP, BHLHE22, BLCAP, BLOC1S1, BLVRB, BMI1, BMP1,
BMP4, BNIP2, BNIPL, BOLA2, BOLA2B, BRCC3, BRD9, BRDT, BRINP1, BRINP2, BRINP3, BRK1, BRMS1, BROX, BRSK1, BRWD1, BSCL2, BSPH1, BTG3, BTK, C1QA, C1QC, C1QTNF12, C4A, C4B,
C4B_2, C8orf44-SGK3, CA11, CA12, CA13, CA2, CACNA1H, CACNA2D3, CACNB2, CACNB3, CACNG2, CACNG3, CADM3, CALN1, CAMK1D, CAMK2A, CAMK2B, CAMK4, CAMKK1, CAMKK2, CAMKV, CAP1, CAPG, CAPN5, CARHSP1,
CARNMT1, CASD1, CASK, CASP1, CBLC, CBX8, CCDC181, CCDC85B, CCDC88A, CCL15, CCL18, CCL23, CCL25, CCL3, CCL3L1, CCL3L3, CCL4, CCL4L1, CCL4L2, CCM2, CCNO, CCR6, CCS, CCT7, CCT8,
CD14, CD151, CD1D, CD4, CD47, CD52, CD59, CD63, CD74, CD82, CD84, CDC37L1, CDC42EP3, CDC5L, CDH13, CDH2, CDH4, CDH7, CDIN1, CDK10, CDK12, CDK14, CDK19, CDK5, CDK8,
CDKN1C, CDPF1, CDR2, CEBPB, CELA1, CELF1, CENPL, CENPN, CEP19, CERS2, CERS4, CETN4P, CFAP206, CH25H, CHAT, CHCHD5, CHGA, CHGB, CHKB, CHMP1B, CHMP2A, CHODL, CHST1, CHUK, CIAO2B,
CIART, CIRSR, CISH, CLCN1, CLCN2, CLDN10, CLDN23, CLDN5, CLDND1, CLEC7A, CLIC4, CLIP4, CLN3, CLOCK, CLP1, CLPTM1, CLSPN, CMC2, CNIH1, CNIH2, CNR1, CNST, CNTNAP2, COA8, COBL,
COL16A1, COL4A2, COLGALT2, COMMD3-BMI1, COPG1, COPS7A, COQ7, CORO1A, CORO2B, COTL1, COX16, COX19, COX20, COX5A, COX7A2, COX7A2P2, CPLX2, CPNE2, CPNE4, CPNE5, CPNE9, CRHBP, CRKL, CRTC1, CSDC2,
CSF1, CSF1R, CSF3R, CSNK1D, CSNK1G2, CSRNP3, CST7, CTF1, CTNND2, CTSE, CTSH, CTSS, CTSZ, CTXN1, CUEDC2, CUTA, CX3CL1, CXCL16, CYB5A, CYB5D2, CYB5R1, CYB5R2, CYB5R3, CYBA, CYGB,
CYP2A13, CYP2A6, CYP2A7, CYP46A1, CYP4F11, CYP4F12, CYP4F2, CYP4F3, CYP51A1, CYRIB, DAB1, DACT2, DBI, DBP, DCLK1, DCLK3, DCPH1, DCTD, DCTN2, DCTN3, DCX, DDIT3, DDIT4L, DDR1, DDT,
DDTL, DDX21, DDX49, DENND2B, DEPTOR, DGAT2, DGKA, DGKB, DGKG, DGKH, DGKZ, DGUOK, DHDH, DHRS1, DHRS7, DHX15, DHX35, DHX36, DHX57, DIDO1, DIRAS2, DLD, DLEU7, DLG2, DLG4,
DLGAP2, DLGAP3, DLGAP4, DLK2, DLX2, DMKN, DMTF1, DMTN, DMWD, DNAI4, DNAJC10, DNAJC15, DNAJC2, DOCK4, DOK3, DPCD, DPEP2, DPH3, DPH3P1, DPM1, DPP9, DPY30, DPYSL5, DRD1, DRD2,
DROSHA, DSG1, DSP, DSTN, DTD1, DTNB, DUS1L, DUSP1, DUSP14, DUSP16, DYM, DYNC2I2, DYRK1B, E2F6, EBNA1BP2, EBPL, ECE1, ECEL1, ECHDC2, ECI2, EDEM2, EED, EEF1B2, EFCAB14, EGLN3,
EIF2AK2, EIF2D, EIF3A, EIF3B, EIF3I, EIF4EBP1, ELAPOR1, ELF1, ELL, ELMO1, ELP2, EMC1, EMC3, EMCN, EMILIN2, EML5, EMP1, EN2, ENC1, ENPP1, ENPP6, ENSA, ENTPD2, ENTPD5, ENTPD6,
EOLA1, EOLA2, EPC1, EPHA7, EPHB1, EPHB6, EPHX1, EPM2AIP1, EPOP, EPOR, ERCC3, ERCC8, ERF, ERGIC1, ERLIN1, ETFA, ETFDH, ETFRF1, EVI2A, EXOSC10, EXOSC4, EXTL1, EZH2, F8A1, F8A2,
F8A3, FAAH, FAF1, FAH, FAHD2A, FAHD2B, FAM110B, FAM117A, FAM131B, FAM168B, FAM171A1, FAM184B, FAM185A, FAM241B, FAM3C, FAM50A, FAM78A, FANCD2, FASTKD5, FBF1, FBL, FBLIM1, FBLN1, FBRSL1, FBXL15,
FBXL5, FBXO16, FBXO31, FBXO32, FBXW5, FBXW8, FCF1, FCGR2A, FCGR2B, FCGR2C, FCHSD1, FGF1, FGFR1OP2, FGFR3, FGR, FHIP1B, FIBCD1, FIP1L1, FJX1, FKBP11, FKBP14, FKBP2, FKTN, FLCN, FLOT1,
FLOT2, FLRT1, FLRT3, FMC1, FMC1-LUC7L2, FN3K, FNTA, FOXO1, FOXP1, FOXP2, FOXQ1, FRAT1, FRAT2, FSCN1, FST, FSTL4, FSTL5, FUBP3, FYB1, G3BP2, GABRD, GAMT, GAP43, GAPDH, GAS7,
GATAD1, GATB, GBA2, GBX2, GCA, GCNT2, GCOM1, GDF10, GDI1, GDNF, GDPD5, GFAP, GFOD1, GFUS, GGACT, GGNBP2, GHR, GIMAP1, GINM1, GIPC2, GIT1, GKAP1, GKN3P, GLB1, GLDC,
GLYCTK, GM2A, GMPR, GNAI2, GNAO1, GNAQ, GNAS, GNB1L, GNB2, GNB5, GNG11, GNG7, GNL1, GNL3L, GNS, GOLM2, GOLT1A, GOSR1, GOT1, GP1BB, GPCPD1, GPM6A, GPR108, GPR12, GPR139,
GPR153, GPR158, GPR27, GPR3, GPR6, GPR83, GPR84, GPR85, GPRASP1, GPRIN1, GPRIN3, GPS1, GPX6, GPX8, GRB14, GRIA1, GRIA3, GRIK5, GRIN1, GRIPAP1, GRM1, GRM8, GRN, GSDMD, GSK3B,
GSPT2, GSTA1, GSTA2, GSTA3, GSTA5, GSTO1, GTF3C4, GTF3C6, GTPBP3, GUCD1, GUSB, GYG1, GZMM, H2AC21, H2AC4, H2AC7, H2AC8, H2BC10, H2BC13, H2BC21, H2BC4, H2BC5, H2BC6, H2BC7, H2BC8,
H3-3A, H3-5, HACD2, HADHB, HAP1, HBEGF, HDAC1, HDAC5, HDGFL2, HDLBP, HEATR3, HEBP1, HECW2, HEMK2, HERC4, HES5, HEXA, HEXB, HEXD, HEXIM1, HEY1, HIBADH, HID1, HINT1, HIRIP3,
HK2, HLA-DMB, HLA-DQB1, HLA-DQB2, HMGN5, HNRNPC, HNRNPCL1, HNRNPCL2, HNRNPCL4, HNRNPH2, HOMER1, HOXC11, HOXC6, HPCA, HPRT1, HPS6, HRAS, HRH2, HRH3, HRK, HS3ST3A1, HS3ST3B1, HSD17B8, HSD3B7, HSP90AA1,
HSP90AA4P, HSP90AB1, HSP90AB3P, HSPA2, HSPA4L, HSPA8, HSPB6, HSPD1, HTR1B, ID1, ID3, IDO1, IDS, IER5L, IFI27, IFI27L1, IFI27L2, IFIT2, IFITM1, IFITM2, IFITM3, IFNGR2, IFT27, IFT52, IGBP1,
IGBP1C, IGF2BP2, IGFBP4, IGFBP6, IGSF21, IGSF3, IGSF9, IK, IKZF5, IL17RC, IL33, IL4I1, IMMP2L, IMP3, INF2, ING2, INHA, INHBA, INHBB, INKA2, INPP4A, INSIG1, INSIG2, INSL5, INSL6,
INSM1, INSYN1, INSYN2B, INTS9, IPPK, IQCJ-SCHIP1, IQGAP2, IQSEC2, IRF2, IRF3, IRF5, IRF8, IRF9, IRGM, IRX5, ISCU, ISYNA1, ITGA5, ITGA9, ITGB4, ITGB5, ITPR1, ITSN1, IVNS1ABP, JAK1,
JKAMP, JMJD6, JOSD1, JPH3, JPH4, KALRN, KANK1, KATNB1, KAZALD1, KAZN, KCNAB1, KCNB1, KCNC1, KCND2, KCNH1, KCNH3, KCNIP2, KCNIP3, KCNJ4, KCNK1, KCNK13, KCNK2, KCNMB4, KCNQ2, KCNQ5,
KCNS2, KCNT1, KCTD10, KCTD6, KDM3A, KDM4B, KDM4C, KHK, KIAA1958, KIF1B, KIF5C, KLC1, KLC4, KLF16, KLF9, KLHDC4, KLHL22, KLHL6, KLK6, KMT5C, KRCC1, KRIT1, KRR1, KRT10, KRT25,
KRT9, KY, KYAT3, LAMA2, LAMB3, LAMP2, LAPTM4B, LAPTM5, LARS2, LDAH, LENG1, LGALS3, LGALS3BP, LGALS8, LGI2, LHFPL2, LIMA1, LIN54, LIN7B, LINGO1, LIPH, LMO2, LMO3, LMTK2, LOXL1,
LPCAT4, LPL, LRIG3, LRP11, LRP12, LRP4, LRRC1, LRRC20, LRRC41, LRRK2, LRRN3, LRRTM1, LTK, LUC7L3, LURAP1L, LY6E, LY6H, LY86, LYAR, LYNX1, LYNX1-SLURP2, LYPD1, LYPLA2, LYSMD2, LYZ,
LYZL4, LZTS2, LZTS3, MACROD1, MADD, MAGEB1, MAGEB2, MAGEB4, MAGEB6, MAGEB6B, MAGED1, MAGED2, MAGI1, MAK, MAN1B1, MAN2A2, MAN2B1, MAN2B2, MAP3K12, MAP3K14, MAPDA, MAPK4, MAPK8IP1, MAPK9, MAPKAPK2,
MAPRE1, MARCHF4, MARCHF6, MARCKS, MARCKSL1, MARK2, MAS1, MAT2A, MATN4, MATR3, MAX, MBP, MBTPS1, MCHR1, MCL1, MCTS1, MDGA2, MDH1, MDH1B, MECP2, MED1, MED7, MED8, METTL17, MFGE8,
MGARP, MGAT4B, MGAT5B, MGLL, MGP, MIB1, MICU2, MIEN1, MIF4GD, MIGA2, MINDY1, MINDY3, MIS18A, MKLN1, MKNK2, MLF2, MLST8, MMAB, MMD2, MME, MMP16, MMP2, MMRN2, MNS1, MOCOS,
MOGAT2, MORF4L1, MOSPD1, MPDZ, MPP3, MPRIP, MRE11, MRM1, MRO, MRPL22, MRPL24, MRPL48, MRPL49, MS4A6A, MS4A6E, MSANTD1, MSL1, MSLNL, MSMO1, MSRB1, MSRB2, MTCL1, MTERF1, MTERF3, MTHFS,
MTMR1, MTOR, MTX1, MXRA8, MYBL2, MYD88, MYL12A, MYL12B, MYL6B, MYLK, MYO18A, MYO1F, MYO3B, MYO5A, MYO6, MYRIP, MYT1L, MYZAP, MZF1, N4BP2, N4BP2L1, NAA11, NACAD, NAGK, NAP1L3,
NAP1L5, NAPA, NAT1, NAT14, NAT2, NAV1, NAXD, NCAN, NCBP2, NCBP2L, NDE1, NDN, NDUFC2, NDUFC2-KCTD14, NECAB1, NECTIN3, NEDD4, NEDD9, NEGR1, NELFB, NET1, NETO1, NFATC1, NFE2L3, NFIB,
NFS1, NFX1, NFYA, NFYC, NGEF, NHLRC2, NHP2, NICN1, NIN, NIP7, NIT2, NKX2-2, NKX6-1, NLRX1, NMT1, NNAT, NOD1, NOL3, NOL4, NOMO1, NOMO2, NOMO3, NONO, NOP14, NOP9,
NOS3, NPAS2, NPC2, NPDC1, NPHP4, NPM3, NPR2, NPTX1, NPY, NPY5R, NR1D1, NR2F1, NR2F6, NRARP, NREP, NRGN, NRN1, NRN1L, NSUN2, NT5C, NTM, NTRK3, NUCB1, NUDT12, NUDT19,
NUMBL, NUP133, NUTF2, NXPE4, NXT2, ODF4, OGFRL1, OLIG1, ONECUT2, OPRD1, OPRK1, OPRL1, OR11G2, OR2AK2, OR4D6, OR5P2, OS9, OSBP2, OSER1, OSMR, OTOF, OTUD7A, OTUD7B, OTX1, OVGP1,
P2RX4, P2RY13, P2RY6, P3H3, P4HA1, PABIR2, PABPC1, PABPC3, PAFAH1B1, PAFAH1B3, PALM, PAN2, PAOX, PARD6A, PARP1, PARP6, PARS2, PARVA, PBX1, PBX2, PBXIP1, PCBD2, PCDH10, PCDH17, PCDHB15,
PCDHB2, PCDHB3, PCDHB4, PCDHB5, PCED1A, PCF11, PCNA, PCNX2, PCOLCE2, PCSK2, PCSK9, PCYT1B, PDE10A, PDE1B, PDE2A, PDE4D, PDE4DIP, PDE7B, PDHB, PDIA3, PDIK1L, PDP1, PDPK1, PDPK2P, PER1,
PEX11B, PEX12, PEX14, PFN2, PGLS, PGRMC1, PHACTR1, PHACTR4, PHAX, PHEX, PHF24, PHF7, PHLDB1, PID1, PIK3R2, PINLYP, PIP5K1A, PITPNB, PITPNM2, PITPNM3, PJA2, PKD2L1, PLAU, PLCD4, PLCG2,
PLCH2, PLD3, PLD4, PLEC, PLEKHA5, PLEKHA8, PLEKHA8P1, PLEKHB1, PLEKHG4, PLEKHG5, PLEKHM3, PLK2, PLPBP, PLPPR1, PLPPR2, PLVAP, PLXDC1, PLXNA2, PLXND1, PMEPA1, PMM2, PMPCB, PMS2, PNCK, PNMA3,
POGLUT1, POLR1F, POLR2M, POLR3K, PON2, PON3, POPDC3, POR, PORCN, POU3F1, POU3F3, POU4F1, PPARGC1B, PPFIA3, PPFIBP2, PPL, PPM1D, PPM1F, PPP1CA, PPP1R16A, PPP1R16B, PPP1R1A, PPP1R1B, PPP1R26, PPP1R37,
PPP1R9A, PPP1R9B, PPP2R5C, PPP2R5D, PPP3R1, PPP4R3B, PPP4R4, PPP6R1, PPP6R3, PPTC7, PRADC1, PRCP, PRDM4, PRDX4, PRELP, PRIMA1, PRIMPOL, PRKAR1B, PRKCB, PRKCE, PRKCH, PRKCI, PRKCZ, PRKD3, PRKG2,
PRMT2, PROS1, PROX1, PRPF3, PRPF40A, PRPS1, PRR13, PRRC1, PRRT1, PRRT3, PRSS40A, PRSS40B, PRSS8, PRXL2B, PSD2, PSMA3, PSMB10, PSMC4, PSME1, PTBP1, PTGS1, PTHLH, PTP4A2, PTPDC1, PTPN11,
PTPN5, PTPRA, PTPRE, PTPRR, PTPRU, PTPRVP, PTTG1IP, PWWP2B, PWWP4, PXDC1, QARS1, QPCT, QRFPR, RAB13, RAB15, RAB29, RAB3D, RAB40C, RAB5C, RAB6A, RAB6C, RAB6D, RABGGTA, RAD9B, RADIL,
RALY, RAMP1, RANBP1, RANGAP1, RANGRF, RAP1B, RAP1BL, RAP1GAP, RAPGEF1, RAPGEFL1, RARB, RASGEF1B, RASGEF1C, RASGRF1, RASGRP1, RASL10A, RASL10B, RASL11B, RASSF4, RB1, RBBP6, RBBP7, RBCK1, RBM11, RBM4,
RBM43, RBM4B, RBMS1, RBMS2, RBMX, RBX1, RCAN2, RCAN3, RCL1, RDH12, RDH14, RDM1, RECQL5, REEP1, RELL1, REM2, RENBP, REP15, REPIN1, RERG, REV3L, RFC5, RFNG, RFTN2, RFX2,
RGCC, RGL2, RGMB, RGS1, RGS12, RGS14, RGS4, RGS7, RGS7BP, RGS9, RHBDF1, RHOBTB2, RHOJ, RHOT2, RILP, RILPL1, RIN1, RIN2, RIOK1, RIPOR1, RLIM, RMDN3, RMND5B, RNASEK, RNASET2,
RNF103, RNF113A, RNF207, RNF8, RNGTT, RNPEP, ROMO1, RPAP2, RPGRIP1L, RPL13A, RPL22, RPL23, RPL38, RPL39, RPL3L, RPRD1B, RPRM, RPS3, RPS6KA4, RPS6KA5, RPS6KL1, RREB1, RRP12, RSPO1, RSPO3,
RSRC2, RTL8A, RTL8B, RTL8C, RTN2, RUNDC1, RUNDC3A, RUVBL1, RXRB, RXRG, RYR1, RYR2, RYR3, S100A1, S100A11, S100A13, S100A6, S100B, SAMD14, SAMSN1, SAMTOR, SAP30, SARAF, SARS1, SAT1,
SAT2, SATB1, SAV1, SBNO1, SBSN, SCAMP1, SCAMP2, SCCPDH, SCD, SCHIP1, SCMH1, SCN2B, SCN4B, SCRN1, SCUBE3, SEC11C, SEC13, SEC14L1, SEC14L3, SEC61A2, SEC61B, SEC61G, SELENON, SEMA4A, SEMA6B,
SEMA7A, SENP5, SEPHS1, SEPTIN3, SEPTIN5, SERINC1, SERPINA3, SERPINB6, SERPINE2, SERPING1, SETD1A, SETD1B, SEZ6, SFI1, SFXN1, SGIP1, SGK3, SGTB, SH3BGRL, SH3BGRL3, SH3GLB1, SH3RF2, SH3RF3, SH3YL1, SHANK3,
SHC1, SHC3, SHF, SHFL, SHH, SHISA2, SHISA7, SIAH1, SIPA1L1, SIRT1, SIRT2, SIRT7, SIVA1, SKAP2, SLAIN2, SLAMF9, SLC10A4, SLC11A1, SLC11A2, SLC12A5, SLC14A1, SLC16A6, SLC17A8, SLC18A3, SLC1A2,
SLC25A1, SLC25A25, SLC25A33, SLC25A37, SLC25A38, SLC25A5, SLC35B3, SLC35F3, SLC35F4, SLC38A10, SLC39A6, SLC40A1, SLC44A1, SLC45A3, SLC46A1, SLC4A2, SLC5A6, SLC66A3, SLC6A6, SLC8A2, SLC8A3, SLC9A1, SLITRK6, SLMAP, SMAD1,
SMAD3, SMARCA1, SMARCD1, SMARCD3, SMG5, SMIM1, SMIM7, SMOC1, SMPD1, SMPD3, SMU1, SMYD3, SMYD4, SMYD5, SNAP23, SNRNP25, SNRNP35, SNRPB, SNTB2, SNTG2, SNX10, SNX16, SOAT1, SOCS2, SOCS3,
SOCS7, SOHLH1, SORBS2, SORCS2, SORCS3, SORL1, SORT1, SOWAHB, SOX12, SOX18, SOX21, SPATA2L, SPHK2, SPIRE1, SPP1, SPPL2B, SPRED2, SPRR3, SPTB, SPTBN2, SREBF2, SRF, SRI, SRM, SRP9,
SRPK1, SRRT, SRXN1, SS18, SSBP3, SSBP4, SSR4, SSTR5, ST3GAL5, ST8SIA2, STAM2, STAMBPL1, STARD10, STAT1, STAT3, STIP1, STMN2, STRIP1, STRIP2, STX18, STX8, STXBP6, SUMO2, SV2A, SYN1,
SYNDIG1L, SYNE1, SYNE4, SYNRG, SYP, SYT12, SYT9, SYTL2, SZRD1, TADA2A, TAF9B, TAGAP, TARS3, TATDN2, TAX1BP3, TBC1D10C, TBC1D20, TBCA, TBCB, TBXAS1, TCEAL1, TCEAL3, TCEAL5, TCEANC2, TCERG1,
TCF12, TCP1, TCTN3, TDG, TDRP, TEF, TENM4, TERF2, TEX261, TEX9, TFB2M, TGFB1I1, THBS2, THEM6, THSD4, TIAM1, TIAM2, TIMM44, TIMP1, TIMP3, TJP2, TLCD1, TLE1, TLE2, TLE6,
TLK1, TLNRD1, TLR2, TMCC3, TMCO5A, TMCO6, TMED3, TMED4, TMED8, TMEM107, TMEM114, TMEM121B, TMEM126B, TMEM130, TMEM134, TMEM138, TMEM143, TMEM150A, TMEM158, TMEM176B, TMEM179, TMEM184C, TMEM201, TMEM223, TMEM229B,
TMEM253, TMEM267, TMEM38A, TMEM42, TMEM43, TMEM53, TMEM68, TMEM91, TMEM94, TMEM9B, TMOD1, TMOD2, TMPRSS9, TMSB10, TMSB4X, TMUB1, TMX4, TNFRSF13C, TNFRSF25, TNFRSF4, TNNC1, TOE1, TOMM6, TOP1MT, TOP3B,
TOR3A, TP53INP1, TPBG, TPM2, TPM3, TPM4, TPMT, TPRG1L, TPST1, TPST2, TRA2A, TRAF6, TRAIP, TRAM1, TRAPPC3, TREM2, TRIB3, TRIM3, TRIM54, TRIM72, TRIP12, TRIT1, TRMT10A, TRMT2B, TRMT61A,
TRNP1, TRPC3, TRPC4, TRUB2, TSBP1, TSC22D1, TSEN15, TSGA10, TSLIG3C, TSN, TSPAN14, TSPAN6, TSPAN7, TSPO, TTC19, TTC3, TTC4, TTC8, TTL, TTLL11, TTYH1, TTYH3, TUBA1A, TUBA1B, TUBA4A,
TUBB2A, TUBB2B, TUFM, TXNDC12, TXNL4A, TXNRD1, TYRO3, TYROBP, U2SURP, UBA3, UBAP2, UBAP2L, UBE2L3, UBE2L5, UBE2Q1, UBL5, UBLCP1, UBQLN4, UBXN1, UBXN2A, UBXN6, UCHL5, UGT8, UMPS, UNC5A,
UNC93B1, UPB1, USP12, USP16, USP2, USP28, USP5, VAMP7, VAT1, VAV1, VBP1, VDAC1, VDAC3, VDR, VEZF1, VEZT, VIM, VKORC1, VKORC1L1, VPS33A, VPS36, VPS37B, VPS37D, VTI1A, VTI1B,
VWA5A, VWA5B2, WDR33, WDR45B, WDR54, WDR6, WDR76, WIPF1, WNK4, WNT7A, WNT7B, WSB2, WT1, WWC1, XKRX, XPA, XRCC2, YAF2, YIF1A, YME1L1, ZBTB17, ZBTB18, ZBTB8A, ZCCHC3, ZCCHC8,
ZDHHC13, ZDHHC17, ZDHHC4, ZFAND6, ZFAS1, ZFHX2, ZFP30, ZFP37, ZFPM1, ZHX1, ZMPSTE24, ZMYM3, ZMYND8, ZNF160, ZNF292, ZNF347, ZNF365, ZNF367, ZNF385B, ZNF429, ZNF45, ZNF467, ZNF513, ZNF532, ZNF574,
ZNF665, ZNF704, ZNF710, ZNF76, ZNF780A, ZNF780B, ZNF804A, ZNF878, ZNF880, ZNHIT2, ZP1, ZXDC, ZYX

Study: GSE64386
